Organism: Mus musculus
Source: KEA3, kinase perturbations GEO library
Content: genes that change after a single kinase is perturbed (GEO study)

Genes (327):
1200016E24RIK, 130004C03, Hectd2os, Tcim, 1810055G02Rik, Slc60a2-ps1, 2210418O10Rik, 2310008B10Rik, 2700079J08Rik, 2900057H02Rik, 2900064B18Rik, 3930401B19Rik, 5330406M23Rik, 5530402H23Rik, 5730406G12Rik, 5730411F24Rik, 5730507C01Rik, 5830400J07Rik, 6030400A10Rik, 6030422H21Rik, 6330407A03Rik, 6330582A15Rik, 9030419F21Rik, 9230104K21Rik, 9530029O12Rik,
9530067D14Rik, 9530086O07Rik, 9630009C16, 9630019E01Rik, A030007N12Rik, A130012E19Rik, A130019P10Rik, A1cf, A930004J17Rik, A930033H14Rik, AA409587, Abca1, Abca6, Abhd15, Abhd3, Actb, Ago2, AI314180, AI317395, AI428301, AI842136, Ak3, Alas1, Aldh4a1, Aldh7a1,
Alkbh8, Ang, Angptl4, Anpep, Arrdc2, Asgr2, Ass1, Atosa, Atp11c, Atp6v0a1, Atxn1, Azin1, B430203I24Rik, B930025B16Rik, B930096F20RIK, Banp, BB045044, BB166591, BC018473, Bcl6, Bend7, C030026M15Rik, C1qa, C76533, Ccdc25,
Ccl27b, Ccn2, Cd14, Cd209g, Cd300lg, Cebpb, Cebpd, Clec4n, Cln8, Cmip, Cnih3, Cpeb2, Cpn1, Cpox, Creld2, Ctcflos, Cxcl1, Cxcl13, Cxcl14, Cyp17a1, Cyp21a1, Cyp2d13, Cyp2d34, Cyp7a1, D030002E05Rik,
D030041H20RIK, D030063E12, D10Ertd638e, D230019N24Rik, D830025C05Rik, D930050J11, Dbt, Ddah1, Ddit4, Decr2, Dennd5b, Deptor, Derl3, Dhcr24, Dhdh, Dhtkd1, Dio1, Dnajb1, Ece1, Ehmt2, Eif4ebp2, Eif4g1, Epas1, Epb41, Errfi1,
Etnk2, Fam13a, Fbxo31, Fcho2, Fgl1, Flnb, Fmn2, Fto, G6pc1, Gadd45g, Gfra1, Ggcx, Ghdc, Gjb1, Gm10501, Ccl27al, Gm15666, GM19512, GM20309, Gm2590, Gm3579, Gm4274, Gm4354, Gm8801, Gnat1,
Got1, Gpcpd1, Gprin3, Gsdmcl2, H2-Q8, Hbb-b2, Hdlbp, Hectd1, Herpud1, Hgd, H3c14, Hsbp1l1, Hsp90b1, Hspa1a, Hspa1b, Hspb8, Htr1d, Hyal1, Hyou1, Ido2, Igfbp1, Igfbp3, Il6ra, Iqgap2, Irs2,
Isyna1, Kcnk5, Klf15, Kyat3, Lcn2, Lgals4, Lipg, LOC100045796, LOC100503146, LOC100504128, LOC100504898, LOC102639841, LOC74457, Lpgat1, Lpin1, Lpin2, Lrg1, Lrp5, Mafb, Marco, Mfsd2a, Mgll, Mia2, Mical2, Mmp14,
Mmp19, Mocs1, Mpzl2, Mt1, Mt2, Mtss1, Mup10, Mup3, Nat8f2, Ndst1, Neb, Nfic, Nfkbia, Nnmt, Noct, Noxred1, Nrg4, Orm2, Orm3, P4ha1, Pafah2, Pank3, Pck1, Pcx, Pdk2,
Pdp2, Pdpr, Per1, Per2, Pex11a, Pfkfb3, Pim3, Pink1, Pira1, Pknox1, Plscr2, Pom121l2, Pop4, Ppara, Ppargc1a, Ppp1r3g, Pptc7, Prdx6, Prg3, Prg4, Prkaa2, Prkce, Prox1, Prss53, Prtn3,
Pvalb, Rab5b, Raet1a, Rasgef1b, Rbmxl2, Ren1, Rgs16, Rhobtb1, Rnf125, Rnf169, Saa1, Saa2, Saa4, Sbk1, Sec24a, Sel1l, Serpina1d, Serpina3k, Sertad2, Shb, Shc1, Shpk, Siglece, Slc13a5, Slc16a2,
Slc23a1, Slc25a15, Slc25a23, Slc25a32, Slc25a44, Slc26a1, Slc29a1, Slc37a4, Slc39a14, Slc7a2, Slc8a1, Smpd3, Snhg3, Sod3, Spata2l, Spr, St3gal5, Stat2, Steap4, Susd4, Tango2, Tat, Tctn2, Tent5c, Tff1,
Them4, Them6, Thoc2, Timd4, Tkfc, Tmc5, Tmem120a, Tmtc2, Tnfrsf1b, Tob2, Trp53inp2, Tsc22d3, Tshz1, Ttc39a, Ulk1, Usp2, Vgll4, Vmn1r44, Wfdc2, Wif1, Xpnpep3, Zbtb20, Zfp146, Zfp281, Zfp652,
Zfpm1, Zfp276

Set: PINK1 KO MOUSE GSE60413 SAMPLE 2277
